BCB000039-7536
Homo sapiens, Harmonizome dataset CMAP Signatures of Differentially Expressed Genes for Small Molecules

Set type: small molecule perturbation
Association: gene-small molecule associations by differential expression of gene following small molecule perturbation
Measurement: gene expression by microarray

Increased expression (99):
FOLH1, CLIC3, ZNF202, HCFC1, ARHGAP28, EYA4, BICDL1, WWOX, PNPLA4, ADAM12, KLF4, ASH1L, NEAT1, CLDN8, LIMK2, ELF3, BCL2L10, CCDC186, CLUHP3, RNF146, PRR15L, TRIO, YTHDC2, ZMIZ2, SPG21,
B4GALNT1, ART1, ST6GALNAC2, CYP1A1, SETDB1, PDGFA, NFKBIL1, ADAMTS1, TAB1, ZBTB3, IL1B, BCL9, SOX4, CELSR3, TCF12, PLAA, TTC39A, GABPA, EDIL3, ELOVL4, AP1S1, ACVR1B, MED1, SEMA5A, BAX,
CYP1B1, CSE1L, ECE1, PCDH1, DRC4, PPP3R1, DNAL4, CPM, MNX1, DNAJB9, SLC4A8, AAGAB, TIPARP, PRDM2, TNS1, RUNX1, FAM234B, TTBK2, CSTF2T, OGFR, CEMIP, HYI, RAB3IL1, CPT1A, GRAMD4,
DIPK1A, SMAD3, NUP62CL, EPHB2, KIAA0319L, ARHGEF11, PASK, SULT1A2, F3, TFPI, HEATR6, OTULINL, ZFP36L2, ASPSCR1, POMT2, SCAPER, POLL, GSK3A, ERN2, MMP14, TET3, NALF1, PATZ1, STARD5

Decreased expression (98):
HSF2BP, ZNF428, CENPO, TINF2, S100A3, GNG7, MKLN1, PDGFRL, GSTCD, TRIM21, LDAF1, USP6, MFGE8, LIG4, NRTN, CD82, HLX, DDX31, ZNF574, GNA14, CRYGC, AFAP1, ETV6, SGTA, CDON,
ZFP36, NINJ1, SEMA4A, GLB1L, ACVR2B, NT5M, LPAR3, CLCN6, SNRPN, BICD1, PRMT7, TBC1D8B, ZNF32, CBX8, ZFP30, HOXC4, TMEM209, COBL, RTL10, POLR1E, SERPINB8, SLC16A2, TRABD, SETD6, PLCG2,
XYLT2, FLCN, SLC46A3, CES3, NME5, ENTPD5, FBXL15, DGCR11, DLK2, ACBD4, CLCN5, FCGR2A, MFHAS1, EPB41L5, OLFML2B, ZNF197, CORO1A, HERC6, EXD3, TRIM25, CEP131, PDE6B, CLDN9, RBFOX1, RAB33B,
C8orf44, ZNF205, E4F1, PLAC1, RNF19A, PLEKHB1, DCAF17, ARID3B, URGCP, FRMD8, RUSC2, PLEKHF1, ERCC8, H3C8, USP18, DNAH7, ZNF667, GPRIN2, HDAC11, HOXB9, TUBG2, HPSE, BTBD18
